# ITPR2 knockdown 96h A549

Organism: Homo sapiens
Source: Enrichr library L1000 Kinase and GPCR Perturbations
Set type: genes differentially expressed after knockdown, knockout, mutation or overexpression of the named gene
Resource: https://clue.io/

Up-regulated or higher (300):
NSA2, SP2, DBF4B, TTBK2, OSBPL7, FAM90A1, MAD1L1, COA7, DOC2A, DBT, TRMT44, CCNT1, CCNE2, TAT, THNSL1, XBP1, TTPAL, ZNF75D, LAGE3, CHRNB3, ZNF770, SEMA3F, IFNA16, NPR3, KHDC4,
KCNK13, NPAP1, NR2E1, TIMM44, FAABTP, OR7E87P, SLC38A10, TTLL7, SPIDR, MCM3AP, GM2A, RTL8C, RRN3P1, MYO5A, TOB2, CNTNAP3B, TMEM144, SIKE1, FBXL18, SUPT5H, IQSEC3, PLXNA3, BCO1, MED22, MGC4859,
HDAC11, SOX18, KRTAP9-9, MYB, ZNF695, BPESC1, SCO2, TOX4, FER, PDE6H, ZNF224, GP6, BTN2A1, ADRA1A, ITGB4, JCAD, ABL2, KCNA2, SHH, RGS3, SCN8A, PRPF6, MRPL4, ADRA1B, MAU2,
LIN37, ANKRD36BP2, TRIM23, ZNF343, SLC67A2, GADD45GIP1, WDTC1, PLEKHM1, FRMPD1, TAFAZZIN, BRIP1, VPS41, CNTN5, ASMTL-AS1, FOXD3, HTR2A, CLCN4, CHD9, MIEF1, ZNF749, COQ8B, DUS2, IDUA, KCNV1, PSG11,
DCTPP1, NR2C2, EEA1, PIP4K2C, TRAF4, RRAGC, TTLL1, NOCT, ZNF460, AKAP5, CHRNB4, ST6GALNAC2, KLRG1, MADCAM1, VPS33A, PDPK1, EDN1, FAM186A, CFAP70, ARMC9, METTL22, SERPINB8, CCL17, ZNF277, KCNG1,
TTTY2, NXF2, LCOR, CLCA3P, LMNA, ZNF674, YY1, STARD8, SP110, VASH1, MTAP, ASIP, CSH1, TEX12, KNL1, GADD45A, NBR2, IFNA2, CDHR2, CA5A, PTENP1, TMEM238L, UBQLN2, ULK1, NFRKB,
SYT17, QTMAN, ZNF549, ADGRL4, OPN1SW, DSTYK, MNAT1, AKIP1, CHRNE, KIF24, PPP4R2, NEUROG2, ETFDH, LOC1720, ITGB1, ECSIT, PLPPR4, LCT, TAS2R7, NT5C2, ZNF287, SMIM8, SHOX2, DCC, DKFZP434C153,
ZNF780B, CEACAM4, ZXDB, TIAM2, ADM2, C3orf36, CD63, ETV1, TP63, ZBTB7A, FRYL, GDF15, ZNF821, STXBP3, TARS2, CYP4F11, KIAA0040, C22orf46P, OR2B2, HS3ST3B1, RBBP9, KRTAP4-7, TBC1D8B, HS6ST1, CYSLTR1,
KAZN, IREB2, CDIP1, ZNF480, WASL, WIPI1, MARS1, MYF5, OGFOD3, LOC441204, SCAPER, ZBED4, AFAP1, CPN1, GABRB1, CHMP1B, VEZT, RARS2, SERTAD2, TEC, SYN2, NTRK1, ZBTB33, MUSK, ZNF552,
ZNF205-AS1, CDC14A, PARD6B, PPEF1, UBQLN3, BACH2, NDST1, GUCY1A2, MMP27, CSF3R, CCPG1, MAPKAPK2, RBMXL2, GRK4, MUC6, PCDHA5, FOXE3, FAM224A, RIMS2, TRADD, WNT3, ULBP1, IFNA5, BCL2, FAM215A,
TMA16, MPG, GTF2B, SLC35F2, TBL1Y, ZNF355P, CCDC88A, ZNF668, MFSD6, SMAD5-AS1, FAM13C, CACNG3, CDH8, ADCY9, GNL3LP1, TAS2R8, VPS9D1, ZBTB43, LINS1, BNIP1, RPS6KA2, GNB1L, CABP5, RARA, MGC2752,
KLHL4, LMAN2, PRO2012, TRMT9B, TMOD2, FAM174B, POU1F1, UBTD1, TBR1, CAPN10, ZPR1P1, GFOD1, IL1R1, GPER1, FRS2, CRYBA4, OR7C2, NCAM1, RAB7A, IFNGR2, NPHP1, CD70, F2RL2, MLNR, SPICE1

Down-regulated or lower (300):
H3-3B, GOLGA2P5, FZR1, WAS, WFS1, RPL3, PTGER3, NABP1, ARHGAP11A, SEPTIN10, TTC17, FBXO40, COA1, APOBEC3G, ZP2, FBRS, SMAD4, AASS, GPI, MATCAP2, DLG4, VPS54, TRAPPC8, POGK, RRP7A,
PARP11, LMO7, UBA3, PHOX2A, NAALADL1, UBE2M, POLM, RPL27, NSMCE4A, KARS1, SPP2, TUBG2, CCNO, NEK3, DNMT1, LINC00588, LOC254896, DCAF15, TBCD, LOC145678, ITGAE, TRAM2, CD28, CTAG2, RBM34,
RNF8, ZFP37, RPL7, MSL1, GIT1, TBX6, FAF1, DBH, PPOX, NAGLU, SF3B3, SRRT, GTF3C2, CSK, SLC66A3, PKN1, SNCG, SEMA3G, LOC400084, RPL29, INPP5B, PLSCR3, RPL8, ZDHHC6, CACNA1B,
LRRC49, KRT36, RFC1, CLCN5, LHX5, IL4, MTO1, PTPRC, UNG, CNPY4, ERAL1, HDGF, ZNF574, NTSR1, PSMD7, RPL32, AAAS, FIS1, ANGEL2, DCK, BDH2, CADM4, TMEM109, HUNK, B4GALT2,
CDC25A, PLOD3, SAYSD1, FOXM1, ZNF141, TMEM80, IZUMO4, ACKR5, TRDMT1, HERC3, LRRC14, POLQ, CLCN1, NCAPH, EXO1, LRRK1, SCN1B, GLE1, THOC1, ZNF696, ADPRM, RCE1, NDUFA9, FXR1, CSNK1G2,
RPS15, BARX2, CCDC28B, SEMA4G, PSME4, CCSER2, CT55, RPLP1, PICALM, INPP5E, PPP2R5D, MTHFD2L, OPN3, MICAL1, ADAM19, ARPP19, HAUS5, MLEC, PSMD1, WDHD1, SIRPB1, MLL4, MIA, APOLD1, GRTP1,
TRAF5, E2F1, COPS7B, MAPK13, DCAF11, MCTS1, RECQL4, CFAP20, KIR2DS5, KCNC2, NUP155, ELAVL3, RAF1, TNFRSF1A, CNOT1, KDM1A, TLR6, LTBP2, ZBTB14, API5, EML3, LOC646934, MCRS1, FAM120A, RPL7A,
CYLC1, APBB1IP, PDE11A, RNF2, DIO3, IAPP, DKKL1, FGF6, ACTR5, ACADS, COX6B1, RRM1, CCDC106, FCHSD2, RPL37, CDC25C, GLG1, PLCB3, MRPL16, FABP2, TEAD4, MIA2, HEATR3, RBP3, RPL22,
FHL3, MED31, RPS3A, TMEM147, SLC4A7, RPS6, HMGB1, NDUFA3, PCNX1, RMND5A, BIRC5, WNT16, TRAPPC12, NUP160, EIF2B3, ATXN7L1, RMND5B, CBLB, AOC4P, ZNF692, AKAP8, SSRP1, RBMX, JPH2, FANCC,
CAMSAP1, PLCG1, SMYD5, RAD54B, LRRC20, STK11, ZNF324B, FBXO42, PRKACG, METTL1, MRPS7, RIPOR1, NDUFS6, MEN1, DEK, ANAPC13, GALK2, TRAT1, GLI1, PHYHIP, UXT, MIS18A, RRM2, KPTN, ZBTB39,
BTBD8, MYCN, UQCRH, RFC4, IMMT, LRRC40, ORMDL2, ELP6, KCNH4, CATSPERZ, THADA, PRAF2, CPA2, DRICH1, RBM8A, ISYNA1, CLCNKB, PMM2, RAC3, ARMC6, BAHD1, SELENOW, SLC22A11, HJURP, CYP24A1,
EEF1AKMT2, KHK, MYL10, ZNF3, FTSJ1, SLC35B1, H2AJ, NAA16, DHPS, RPL18, POU6F1, LOC100294145, STX3, GGA3, PPP2R3A, CCDC181, IPO7, LOC339290, WNT8B, MYRF, PIDD1, CRY2, KIF1C, TSR2, ANP32A
